Gene list: Zikv Monocytes Activates Inflammasome GSE103114 2
Species: Homo sapiens
Database: Enrichr library RNAseq Automatic GEO Signatures Human
Study: GSE103114
Set type: genes differentially expressed between conditions of a GEO RNA-seq study

Up-regulated or higher (250):
CCL3, DRAM1, AFDN, ST3GAL1, ATP13A3, CD274, MT2A, UPP1, PNP, SMG9, MTRNR2L3, SIK3, ALOX5AP, SOD2, SNX9, PFKFB3, TLR2, PDE4B, SQOR, BCL6, CD55, FOSL2, BTG2, IRAK3, IL7R,
CD53, SLC25A37, PALM2AKAP2, FCGR2A, FLOT1, PIM1, CCL20, SMIM3, PLSCR1, G0S2, SRXN1, PTPN12, ANTXR2, PIM3, WTAP, GPR84, CDKN1A, DUSP6, THBS1, CTSL, TRIB1, IL1A, ATP6V1H, PTPN1, TNFAIP6,
ACTN1, CD44, PDE4DIP, CXCL3, SOCS3, CSRNP1, GAPT, SLC2A6, SERPINB9, DDX60L, FNDC3B, ICAM1, HK2, SLC11A2, PID1, PTAFR, ITGA1, ARRDC4, NFKBIZ, RAB13, EYA3, THBD, IRAK2, DESI1, MCL1,
COXFA4L3, CCL4L2, TRAF3IP2, CXCL1, SAMSN1, HIF1A, AC013461.1, IL19, NECTIN2, SOCS1, EBI3, IL4I1, SLC43A3, ADM, PIM2, PPP1R18, PTX3, PHLDA1, MAFG, MICALL1, CHST2, FCAR, IDO1, STARD3NL, TXN,
EREG, PRDM8, CCL4, SEMA6B, CH17-472G23.4, PTGS2, PRR16, SLC7A11, TRGC2, DDIT4, HIPK2, GGT5, CLDND1, GALNT6, RNF19B, PSTPIP2, SERPINB2, RUBCNL, IL6, CHST15, CSF3, WI2-1896O14.1, CXCL8, MMP14, CRIM1,
PLK3, TP53INP2, SLC41A2, MMP19, MTF1, SMPDL3A, CEBPB, MB21D2, SLC3A2, TNFRSF18, TP53BP2, GSAP, IL1RN, GPR183, RPGR, CCL3L3, CLEC4E, MSANTD3, LPXN, IER3, ZSWIM4, PPP1R15A, ELOVL7, RAC2, LILRA5,
ITGB8, LCP2, ABCA1, CCL2, RHOU, CXCL2, CD82, ABL2, CDC42EP2, HMGN2P46, BCL3, IL36G, SCARF1, PLAUR, NAMPTP1, TNIP1, KYNU, SLC5A3, BASP1, ZC3H12A, SLC16A6, MAP2K3, EHD1, IFI6, SLC2A3,
MET, MMP9, CKAP4, LAMB3, CD93, DCPH1, SEMA4D, FOSL1, MS4A7, SRGN, TRAF1, CD40, GPR68, NDUFV2, CASP4, SLAMF1, DUSP1, TNIP3, FERMT2, CEP170, ADA, RASSF5, IL2RA, TMEM106A, TPM4,
ACSL5, AL109923.1, MAPK6, SH3BP5, ITPRIP, MAPKAPK2, TRGC1, EAF1, KCNN4, LILRB1, LAT, DCUN1D3, BTG3, WNT5A, ELK1, DNTTIP2, PSMA6, HS3ST3B1, TIMP1, TGFA, NFKBIA, FCER2, CAV1, NAMPT, IL1B,
SUSD6, HAS1, NRP1, ETS2, SESN2, RP11-153M7.3, RUNX1, AQP9, GRINA, TBC1D9, SGPP2, SLC39A8, SLC7A7, INHBA, LYN, VRK2, HIP1, TANK, CD300E, CSF2, GRAMD1A, EMP1, LIF, CFP, VAV1

Down-regulated or lower (250):
ABCA7, ABCC3, ABCC5, ABI3, ACACA, ACOT2, ACP5, ACSF2, ADISSP, AKNA, ANXA4, APBA1, APBB1IP, APEX1, APOBEC3C, ARHGEF6, ARPIN, ASB13, ASGR1, ASRGL1, ATG16L2, ATG4C, ATP2B4, ATP6V0D2, AVPI1,
BMF, BRI3BP, C11orf21, CALHM2, CALM2, CAMK1, CAMK1D, CARD14, CARD9, CAT, CCDC106, CCDC88C, CD101, CD163, CD180, CD302, CD36, CD84, CDC25B, CEBPA, CIITA, CIPC, CLEC12A, CLN6, CNPY3,
CNR2, COQ8A, CORO1A, CRTAP, CTNNBIP1, CUEDC1, CXCR4, CYBRD1, DBP, DDHD1, DEF6, DGLUCY, DHCR24, DIPK2A, DIRAS1, DNASE2, DOK2, DYRK2, EHMT2, EPB41, EPHB2, EPHB6, ESYT1, EVL, FADS1,
FAM53B, FAM78A, FDFT1, FECH, FGD6, FGL2, FLI1, FMC1-LUC7L2, FOXO1, FOXRED2, FRMD4B, FUCA1, GATM, GCLC, GGA2, GIMAP4, GPR34, GSTM4, GTF2I, HAGHL, HCN3, HDAC5, HGF, HHEX, HLA-DMB,
HS3ST2, HVCN1, IDH2, IER5L, IL18BP, INPP5D, IRAG2, ITGA4, ITGAL, JAML, JUP, KCNAB2, KCNJ5-AS1, KIAA0513, KLHDC8B, KLHL30, LGALS9, LIMD1, LOXL3, LPAR5, LRFN4, LTA4H, LY9, MAN2A2, MAP3K14,
MARVELD1, ME1, MFNG, MICAL1, MITF, MLEC, MMAB, MNDA, MPPE1, MTHFR, MVK, MYCL, NACC2, NCOA7, NFAM1, NHSL2, NLRP12, NOTCH4, NREP, NUDT16, NUP210, OGG1, OSBPL3, OTULINL, P2RY11,
P2RY8, PAK1, PARVG, PCYOX1, PDE3B, PECAM1, PER3, PIK3IP1, PLA2G15, PLCB2, PLEKHA2, PLXDC2, PLXND1, PPARGC1B, PRAM1, PRKACB, PROC, PRXL2B, PSEN2, PTGFRN, PTGR3, PWWP2B, PYCARD, RAB11FIP1, RAB11FIP4,
RAB42, RAP2B, RASSF1, RERE, RGS12, RHOBTB2, RNF125, RNF166, RP11-368J21.3, RPL7AP64, RPS6KA2, RPS6KA4, RRN3P1, SAMD1, SCARB1, SECTM1, SERPINF1, SETDB2, SH2D3C, SH3PXD2A, SH3TC1, SLC16A5, SLC17A9, SLC19A1, SLC26A11,
SLC29A1, SLC29A3, SLC37A2, SLC46A1, SLC46A3, SLC6A12, SLC7A8, SORBS3, SPTBN1, SSBP4, ST6GAL1, STIMATE-MUSTN1, STMN1, STX10, SULF2, TAGLN, TANC2, TBC1D4, TENT5A, TESK2, TEX2, TFCP2L1, THRA, TIMP2, TLR7,
TM6SF1, TMC6, TMEM97, TMOD2, TMT1A, TPCN1, TREML1, TRERF1, TRIM65, TSHZ1, TSPAN4, TUBA1A, UTRN, VAMP8, VASH1, VCL, VEGFB, VSIR, VWA5A, VWF, WDR81, ZBED3, ZFP36L2, ZNF395, ZNF589
